Organism: Homo sapiens
Source: Enrichr library HDSigDB Human 2021
Set type: gene signatures collected for Huntington's disease research
Resource: https://www.hdinhd.org/

Genes (161):
ABCA8 ABTB2 ADA ADAMTS4 AIF1L ANLN APOD ASPA BCAS1 BTBD16 CA14 CA2 CAPN13 CAPN3 CARD14 CARNS1 CCNE2 CD22 CD9 CDH19 CERS2 CILK1 CLCA4 CLDND1 CLMN
CLMP CMTM5 CNDP1 CNKSR3 COL4A5 CREB5 CRYAB CTSL CTSV CYB5R2 CYP27A1 DBNDD2 DMBT1 DMRT2 EFS ELOVL1 EMILIN2 ENPP2 ENPP6 ERBB3 ERMN EVI2A FA2H FAM107B FBN1
FMO4 FOLH1 FOLH1B GAL GJB1 GLDN GPR37 GPR62 GRIK1 HAPLN2 HHIP HSD11B1 HSPA2 IFIT2 IGSF11 ITGA2 JPT2 KCNJ2 KLHL4 KLK6 LAYN LDB3 LDLRAP1 LGR5 LIPE
LPAR1 LRP2 MAL MBOAT1 MBP MOB3B MOBP MOG MTMR10 MYOT NDE1 NDRG1 NEK3 NGFR NINJ2 NIPAL4 NKX2-2 NKX6-1 NKX6-2 OPALIN PACC1 PCOLCE2 PCP4L1 PCSK6 PLAAT3
PLD1 PLEKHH1 PLP1 PLPP2 PMP22 POU2AF1 PPP1R14A PPP1R17 PRL PRR18 PRR5L RAB7B RAMP3 RASGRP3 RASSF2 RBP7 RECQL5 REEP3 RHBDL2 RHOU RNASE1 RNF125 S1PR5 SALL1 SEC14L5
SELENOP SEMA3B SEMA4D SEPTIN10 SGK2 SH3TC2 SIM1 SLAIN1 SLC12A2 SLC31A2 SLC45A3 SLC5A11 SMPX SOX2-OT SPHKAP SYNJ2 SYNPR SYT6 TF THSD4 TLL2 TMEM125 TMEM139 TMEM144 TMEM215
TMEM63A TMEM98 TMTC2 TRIM59 TSPAN15 TSPAN8 TTN TYMS UGT8 USP54 WIPF1

Set: Markers Of Red Nucleus In Mesencephalon PMID22996553
Study: PMID:22996553
